Organism: Homo sapiens
Source: Enrichr library LINCS L1000 Chem Pert
Set type: genes differentially expressed after treatment with a drug or compound
Resource: https://clue.io/

Up-regulated or higher (91):
- ACAN (aggrecan)
- ACKR1 (atypical chemokine receptor 1 (Duffy blood group))
- AFF1 (ALF transcription elongation factor 1)
- ALMS1 (ALMS1 centrosome and basal body associated protein)
- AOX1 (aldehyde oxidase 1)
- APMAP (adipocyte plasma membrane associated protein)
- APOO (apolipoprotein O)
- ARHGEF6 (Rac/Cdc42 guanine nucleotide exchange factor 6)
- ARRB2 (arrestin beta 2)
- ASB4 (ankyrin repeat and SOCS box containing 4)
- ATG3 (autophagy related 3)
- ATN1 (atrophin 1)
- ATP5MJ (ATP synthase membrane subunit j)
- B4GALT4 (beta-1,4-galactosyltransferase 4)
- BATF (basic leucine zipper ATF-like transcription factor)
- BBIP1 (BBSome interacting protein 1)
- BCLAF1 (BCL2 associated transcription factor 1)
- BIK (BCL2 interacting killer)
- BMP3 (bone morphogenetic protein 3)
- C1QA (complement C1q A chain)
- C2orf68 (chromosome 2 open reading frame 68)
- CACNA1I (calcium voltage-gated channel subunit alpha1 I)
- CACNB1 (calcium voltage-gated channel auxiliary subunit beta 1)
- CADM4 (cell adhesion molecule 4)
- CALU (calumenin)
- CAPN9 (calpain 9)
- CASP1 (caspase 1)
- CCDC81 (coiled-coil domain containing 81)
- CCKAR (cholecystokinin A receptor)
- CCNC (cyclin C)
- CCND3 (cyclin D3)
- CDC14B (cell division cycle 14B)
- CDIP1 (cell death inducing p53 target 1)
- CHML (CHM like Rab escort protein)
- CIAO3 (cytosolic iron-sulfur assembly component 3)
- CLCNKB (chloride voltage-gated channel Kb)
- COX7C (cytochrome c oxidase subunit 7C)
- CPA2 (carboxypeptidase A2)
- CRBN (cereblon)
- CTRB2 (chymotrypsinogen B2)
- DKFZP434A062 (uncharacterized LOC26102)
- DNAI2 (dynein axonemal intermediate chain 2)
- DYNC1LI2 (dynein cytoplasmic 1 light intermediate chain 2)
- ENDOU (endonuclease, poly(U) specific)
- ENPP1 (ectonucleotide pyrophosphatase/phosphodiesterase 1)
- EP300 (EP300 lysine acetyltransferase)
- FAM114A2 (family with sequence similarity 114 member A2)
- FAM234B (family with sequence similarity 234 member B)
- GRK4 (G protein-coupled receptor kinase 4)
- HEATR1 (HEAT repeat containing 1)
- HLA-DRA (major histocompatibility complex, class II, DR alpha)
- HLF (HLF transcription factor, PAR bZIP family member)
- HUNK (hormonally up-regulated Neu-associated kinase)
- HUS1 (HUS1 checkpoint clamp component)
- IFNA2 (interferon alpha 2)
- IKBKE (inhibitor of nuclear factor kappa B kinase subunit epsilon)
- IL16 (interleukin 16)
- IL6ST (interleukin 6 cytokine family signal transducer)
- INPP4B (inositol polyphosphate-4-phosphatase type II B)
- ITCH (itchy E3 ubiquitin protein ligase)
- ITGA2B (integrin subunit alpha 2b)
- ITGA5 (integrin subunit alpha 5)
- ITGA6 (integrin subunit alpha 6)
- ITPR1 (inositol 1,4,5-trisphosphate receptor type 1)
- JMJD7 (jumonji domain containing 7)
- LAMB4 (laminin subunit beta 4)
- LDOC1 (LDOC1 regulator of NFKB signaling)
- LHCGR (luteinizing hormone/choriogonadotropin receptor)
- LOC644450
- LOX (lysyl oxidase)
- MAP3K3 (mitogen-activated protein kinase kinase kinase 3)
- MIS18A (MIS18 kinetochore protein A)
- NALF2 (NALCN channel auxiliary factor 2)
- NPR2 (natriuretic peptide receptor 2)
- NR0B1 (nuclear receptor subfamily 0 group B member 1)
- NR0B2 (nuclear receptor subfamily 0 group B member 2)
- NR2E3 (nuclear receptor subfamily 2 group E member 3)
- NR3C1 (nuclear receptor subfamily 3 group C member 1)
- NRF1 (nuclear respiratory factor 1)
- PGRMC1 (progesterone receptor membrane component 1)
- PNLIPRP2 (pancreatic lipase related protein 2 (gene/pseudogene))
- PPP2R5D (protein phosphatase 2 regulatory subunit B'delta)
- PTPRC (protein tyrosine phosphatase receptor type C)
- PVR (PVR cell adhesion molecule)
- SLC26A1 (solute carrier family 26 member 1)
- STUM (stum, mechanosensory transduction mediator homolog)
- TAPBPL (TAP binding protein like)
- TBC1D1 (TBC1 domain family member 1)
- UBAP2L (ubiquitin associated protein 2 like)
- XPNPEP2 (X-prolyl aminopeptidase 2)
- ZNF148 (zinc finger protein 148)

Down-regulated or lower (99):
ABCC3 ACOX3 ACTG1 ACTL7A ADIPOR2 ADNP ADO ALG5 APPBP2 ARF1 ASF1B BABAM2 BMP15 BMP4 CACNA1G CAMSAP2 CASP3 CCDC28B CDH6 CEP83 CHRM3 CHRNA1 COG7 COLGALT2 COQ8A
CPT2 CREB1 CREM CRY2 CSNK1G1 CTSD CX3CR1 CXCR6 CYLC1 CYP2A7P1 CYP2C9 CYP3A43 DAG1 DBH DBP DCAF7 DCTN4 DDR2 DDX28 DDX3X DHRS9 DIAPH3 DKK3 DLG5 DNAI1
DR1 EEF1E1 EFCAB11 EGFR EHD3 EPAS1 ETFB FAM13A FERMT2 FOXF1 G0S2 GADD45B GATA3 GRM4 H3C8 HEATR1 HFE HGSNAT HSD17B3 IFNA21 IL1B IL27RA JADE2 KCNJ5 KIF5C
KLHL21 KRT14 LHX1 MAMLD1 MISP NR1H2 NR1I2 OSGIN1 PIK3R4 PKLR PLEKHH3 PPIL2 PPP1R17 PRR15L RASGRP2 SLC3A2 SLITRK2 TCF3 TDRD3 TRIB1 TRIB3 UBR5 VAPB WASHC4

Set: CPC008 HEPG2 6H-BRD-K54687541-10.0
